CRCGN011_HEPG2_24H:G14
Homo sapiens, Harmonizome dataset Carcinogenome Chemical Perturbation Carcinogenicity Signatures

withaferin-a 10.0 um perturbation at 24 h in HEPG2 (Carcinogenome)

Set type: small molecule perturbation
Association: gene-small molecule perturbation associations by differential expression of gene following small molecule perturbation
Measurement: gene expression by L1000 assay

Increased expression (1000):
IL1B, LCN2, HSPA1A, DFFB, CASK, DYRK3, STAP2, ANO1, HMOX1, HDGFL3, EGF, TGFB3, SOCS2, PTGS2, FGFR4, ZBTB3, RGS2, MAMLD1, PRKCQ, CAB39L, CHAC1, DFFA, PPP1R13B, JCAD, PTK2B,
TRIM13, FCHO1, ELMO1, SPON1, PTPRK, IFNAR1, PEX11A, CDKL1, TEF, ARMCX4, PKD2L2, UBQLN2, TRAPPC6A, EED, NOTCH1, CLDN14, GNAI1, WASHC5, PID1, MAP7, SSBP2, CPSF4, EDN1, PTPN1, PPEF1,
CBR1, OMD, JHY, GPC1, VN1R1, RYR2, YPEL5, COL11A1, RGCC, KITLG, GFOD1, CIAO3, SNX7, C2CD2, MMP13, BUB1B, RBM15B, SLC27A6, MS4A12, CBFA2T3, MN1, GPATCH2L, NMBR, ARID5B, FZD1,
PCDHA2, FAM20B, IFT54, GNRH1, POU6F2, PRKAG2, HSPB1, CAPN1, MAGIX, STON1, ST6GALNAC5, B3GALT2, CCL2, CA4, NHERF2, H2BC17, AJAP1, TSC22D3, ZNF250, KIF26B, METRN, ATP6V0A4, LRRC15, ICAM3, IL24,
STX4, DNAI4, HLX, CLIC5, H2BC21, GNG13, TES, FRMPD4, BEX4, BZW2, H2BC14, HCN4, TREM1, ZNF221, INSL5, SRY, HSD17B6, COL8A2, ZNF623, ZNF682, PLAAT2, IFNA1, SLC12A1, IMPG1, DRD1,
NPHP1, ENTREP2, TIAM1, LIN37, MC5R, NFKBIE, ECM2, EMSY, KCNK5, STK10, ZNF415, LOXL1, ADAM2, PCDHGA11, ZNF141, TSPAN2, MLLT11, ZNF287, COQ8A, KERA, MYEF2, HOXD3, PPARA, GRIK4, TAS2R7,
OR2B2, SCN3A, ZNF780B, RXYLT1, GUCA2B, SOX18, ATRNL1, IER5, FEZF2, KCNB1, JADE3, EXPH5, MEAK7, MSH4, KIAA0513, SORCS3, PBOV1, KRTAP2-3, FSHR, SOX2, USP53, INHBA, H2BC12, SPATA17, PYY,
ACVR1, FUT1, POU1F1, PRKCE, KCNH6, ZNF749, FAABTP, CNKSR2, EPN3, ZNF81, ADH1C, ZSCAN9, RAB21, C5AR2, MS4A2, ARHGAP8, GLRA3, BTK, THSD4, CPLANE1, KRTAP9-9, H2BC9, LOC124904395, ZNF407, ASIC3,
GPR63, EPYC, PDE12, RNF44, HIVEP1, LRRK1, SRI, NPY4R2, PRKX, BSN, KIAA0408, GRID2, RFPL1, B3GALT1, TNFRSF11A, TRANK1, FAIM, GJD3, PREX2, MYL9, HOXB8, MTFR1, CYCS, RFX3, RAI14,
PCDH11X, ZNF34, SART1, ESRP1, RPS6KA6, HPSE, HAPLN1, UBASH3A, AIPL1, HSPA1B, PPP2R3A, GEMIN8, MCOLN1, KATNBL1, ZNF471, LRRC19, NDST3, ADCYAP1, KDM6A, IFNA5, IFT22, SPINT1, SPRYD7, ATP2A3, CA5B,
OR2W1, GCNT4, MOCS1, SPIN2A, ZNF257, ZNF225, PDE6A, ZNF557, FILIP1L, GPR50, FN3K, ZNF154, HERC6, PSME3IP1, ST8SIA1, TACR3, ZNF214, MMRN2, PIK3CA, TERT, BMPR2, OTUD7B, NTN1, PALM, NGRN,
USH2A, NSDHL, CD101, H2BC15, EHF, BRWD1, SCRN3, AQP8, HSFX2, FOLR3, CLCA4, NPVF, OXCT1, ATP11B, GJA9, KCNJ4, PRSS16, ARHGAP32, OR1E1, HCRTR1, GLT8D2, TAS2R4, PRKG1, GJA5, PAPOLB,
FRRS1L, ACKR3, CELSR1, PRKN, ACVRL1, GCM2, EMC10, IFT70A, PTTG2, GNAT2, CDH20, CYSLTR1, IFNA8, KIAA1549L, EPN2, MC4R, TLR3, ANKH, CRYBA1, CCDC121, SLC35A1, ARL15, GRM7, MLNR, MAGEC3,
SCN8A, KCNA1, DGKB, DNAJB1, BTBD8, EML1, PRKCI, TAS2R16, OR2B6, HSPA12A, CCN4, EMC2, DNM1, AANAT, PAQR5, PRDM14, FGF7, TRHR, TNFAIP8L2-SCNM1, ZNF80, SEMA3E, GPR85, MMP10, CEBPD, ZNF675,
ARHGEF2, ZNF711, GPR87, MAPK10, DENND2D, ARHGEF9, ZFP2, FUT9, RCVRN, PGBD5, DGKE, MECP2, CFAP43, KLF8, TRPC5, ANKRD37, OR2F2, ICAM5, CMKLR2, PLA2R1, RGL4, TCF21, SLC28A3, SYNPO, FAM135A,
GPR75, ZNF549, ARL4C, SLC9A2, SCN11A, ASPN, SFRP4, ADGRG1, RNLS, TRPC6, CHD6, NCS1, HTR2A, SCN3B, NEUROG2, MORC1, SNX13, IL12B, ACOXL, MOK, ADRA1B, SLC9A3, DNAJC6, GRIN2B, CDHR5,
MTRF1L, TOP6BL, GRM5, LCOR, TRIM49B, LOC124900193, ADRA1A, ARHGEF4, SSX1, PLA2G2F, PDE6C, TNFRSF11B, CLCNKA, GATA6, BNC1, ZFYVE26, GFM1, MMAB, ANKRD49, NRXN3, GNRHR, IL3, GHSR, FAM13C, NIPSNAP3B,
S100A14, IGFBP3, CDK5R2, COLEC10, OGN, AMOT, CHRNB4, H2BC5, CAPN9, CABP1, PLN, BRSK2, CXCL2, COL14A1, EXOC6B, SMNDC1, TUBAL3, SLC8A2, TRPC3, GRB7, RIC3, H2BC6, CTBP2, TAS2R3, LGALS13,
MROH9, FZD7, KCNN3, SLC5A12, UBE2G1, DRD3, MSR1, MYO1D, CPEB3, PPARD, CTSD, MBD1, DIRAS2, GABRB3, ATP8B3, PITPNM3, FLT4, RUNX1, ATP6V1B1, PTPRC, TRPC4, MAPK9, ZNF467, ZNF234, LEFTY1,
LRRC32, ZNF394, RIMBP2, CAMK1D, DGKI, CHRM5, CFAP68, AGBL3, EFNA2, CDCA4, ZNF391, AP3B2, PPP1R3A, APOL5, GAS1, MICAL3, KANSL1L, ZNF385D, ATP2B3, SCRT1, ZNF286A, MRPS18C, PURG, ZNF589, CA7,
LBX1, FOXJ2, LINC02854, ATP6V1C1, ZFPM2, ADAMTS20, KCNJ1, SCN7A, MAGEB3, RBPJL, AFAP1, CRYBA2, GNA13, CCDC144A, GABRG3, KMT2D, STYK1, TRIM3, PEDS1, FBXL12, HSPB3, EVI2A, H2BC3, ANKRD6, ZNF157,
ANGPTL2, KCNV2, P2RX3, KCNK12, HES2, GPRASP1, CLEC5A, BARX1, OSGIN2, FGF14, SCAI, MGAM2, IQSEC3, PANX1, RIMS1, GCG, TMEM223, KLHL1, PAPOLG, CAMSAP2, PEX5L, BTC, TEX12, LAMP3, NUP93,
ARHGAP45, PCDHB8, WNT7B, IL26, EPHA7, LRRTM4, PCDHGA1, ASCL2, ZBTB7C, BEST2, NTRK1, ZNF232, ORC3, HSF1, MSRA, FBXW10B, GABRR1, FRS2, RAD21L1, GHR, ZG16, UCP1, SLC52A1, ZNF514, CNTN5,
IL36R, PLCL1, CLIP3, OR7A10, PELI1, TRO, RAPGEF4, DNASE1, PCSK2, RAB40A, PRKCD, ST8SIA3, FMNL1, E2F2, NCF4, RAD51, ELOA2, FSCN2, AEBP1, IL5, SLC15A3, TNP2, ANKRD34C, SLC25A30, KIAA0319,
PPARGC1B, TSPAN12, ZNF674, ZNF460, FGD1, CAMK2A, SPO11, PDE6H, CD52, ZNF235, CDH9, C2CD2L, RUBCNL, SPICE1, ZKSCAN2, GAN, CCL11, HOXD12, BPY2B, GNAT1, IL12A, EMX1, DCUN1D2, MTMR7, ZNF254,
CHRM2, JPH3, ITGA8, FRZB, ZNF668, ISYNA1, ZNF165, PRDM9, BRINP3, BAHD1, RTL8A, NSUN7, GP6, PAX4, SPATA1, AKAP5, PTK2, DNAJB9, NOPCHAP1, ZNF440, ARHGAP22, APOBR, HSPH1, KCNH1, GPR15,
DUSP11, SCN2A, PPP4R4, PAPSS2, ADCY2, CPLX3, DOP1B, CDC50B, OMP, CALM3, GPKOW, C5AR1, DYRK2, PHF24, NTNG2, MYLK3, ZBTB39, RIPK4, TRPM6, PTPRR, TAS2R9, SPINT4, B3GALT4, KCNV1, PPP1R3C,
CACNG3, TRAPPC14, CEP97, NRDE2, GABRA4, DNAJB5, SPTBN2, TNNI3, PCDH7, DSCC1, H1-5, RNF32, ROBO3, TCEANC2, FPGT-TNNI3K, H2BC4, B3GALT5, ZNF701, VHL, TPD52L2, GBA3, H2AC7, NR2E3, TIGD6, OR11A1,
ZNF613, BDKRB1, ST18, TRAF6, EPB41L4A, ATXN3L, SULF1, HOXB2, LOC100996750, GSC2, PLCE1, BTG2, GPR161, DNAJC28, ZBTB33, OR2J3, HPGDS, OR5I1, TEX15, ARPIN-AP3S2, COMP, USP2, ADRA2B, GPC5, GABRA5,
KLK8, AMELX, TENT4A, DPH2, FGF22, CRELD2, TAS2R13, FGF8, ATP1B4, IRF9, RAVER2, RPUSD2, RAI2, SLC18A2, PDE1B, ENAH, IDO1, COL10A1, MMP2, TRIM36, LY6H, USP27X, NOVA2, ETV3, GPR137B,
TENM3, BEGAIN, CLDN8, ZFTA, MMP15, SLITRK2, SLC19A3, FOXE3, TFDP2, TTYH1, TRHDE, ANP32D, EPHA5, ADAMTS8, ACTR8, IFNW1, ARHGEF18, DOT1L, BMP15, ITSN1, EGFL6, PPIL6, WDR91, ZNF350, LMTK2,
STMN3, NOX3, MTNR1A, OR3A2, CACNA1C, TJP3, ZNF135, HEPH, RPGRIP1L, SEMA3D, TM6SF1, STXBP6, POU3F3, ZNF260, S1PR5, FBXL7, EGLN3, FOXD2, DERL1, UGP2, ZNF155, TTC21B, ASAP2, ASXL3, SLC1A3,
GREM1, SLC22A17, ONECUT1, TSBP1, ADPRM, FCER1A, AOC2, GIPR, KL, MCF2L2, CMA1, LNPEP, NEUROD1, KIFBP, OR2J2, ANKRD40CL, CDV3, KDR, CRY2, PRRG4, PDE5A, DCC, WRNIP1, ILRUN, WNT5B,
MYO1B, SLC30A4, ITGA2B, ADRA1D, BMP2, TLR7, SRD5A1, LOC102725023, DLX4, RNF25, FGFR2, DLGAP2, SYP, LATS1, PLEKHG6, TLL1, SIGLEC6, SST, PLSCR1, NRP2, NPBWR2, CDH8, PLXNA2, ZNF442, CALCR,
VSX1, CKMT1A, SUV39H2, LRRTM2, LGALS12, POU2F3, BRDT, MAGEL2, RDH8, EMILIN2, SHISAL1, DIAPH3, PCDHB1, WNT3, ARHGAP24, TDRD3, TIE1, SPATA7, GPR68, QPCTL, FTSJ1, CLDN3, PTCD2, TMOD2, TRIP11,
TEP1, POU4F3, PDE6B, MYO16, MAPK12, FAM204A, SLC67A2, MYH15, PLA2G4A, IL1R1, DMTF1, KNL1, OR1A2, FOXO3, PAX1, RPE65, MUC1, SPOCK3, HRK, GMFG, CREG1, GTPBP10, JAM2, RAB11FIP2, SLC2A11,
TAS2R10, PADI4, AP3M2, TBC1D31, KIF24, PRICKLE3, PYHIN1, LDAF1, OSBPL2, SEPTIN5, ZBED8, CCNK, HOXA2, IFNA2, PHKA1, RNF170, SMIM40, ADAMDEC1, ARRB2, CABP2, RSU1, TESPA1, HRH4, ZDHHC13, WNT2B,
PCDHA6, WNT4, GNL1, CNOT4, GPR22, LAMB4, SLC22A13, PACS1, TPD52L1, KALRN, BAG3, GHRH, LOC124904942, RIPPLY2-CYB5R4, SLC13A1, MSX2, CFHR5, EPHA3, KCNA10, ADGRE3, KIR3DL1, TBX5, MFAP5, PTPN4, PSORS1C1,
SYNE1, SYNPO2L, PARP11, GBX2, PLCH1, VTN, MTREX, ZXDB, ULK1, TRIM46, SIRT4, KDM7A, KCNK13, PRR15L, ERC2, PDE7B, TNFRSF17, GPR37L1, DOK5, PHYHIP, PTPN14, RARRES2, HSPA6, GABRD, SOX17,
PTPN21, IFNA6, AVPR2, NAXD, PPP2R5A, TDO2, AURKB, LUZP2, CYSLTR2, RALGPS1, MAP9, RASGRF1, MUC16, TRPS1, MAGI2, SLC16A2, ADCY10, MTM1, CYP17A1, PLEKHA6, GABRA2, COL11A2, ZNF345, SYT13, THPO

Decreased expression (1000):
AKR7A2, RPS4Y1, MRPS16, UBE3C, CEBPA, B4GAT1, TARBP1, CDC25B, CDC20, CCDC86, GTPBP8, PLK1, TIMM9, ETFB, LBR, FABP5, SCAND1, PUF60, CDK4, GDF15, CD320, MYC, STUB1, SKIC2, STK25,
MRPL12, PCBD1, TCTN1, SLC35B1, PPP2R3C, SNX6, GAA, ARFIP2, RPIA, CNDP2, GRWD1, DDB2, ASCC3, PEBP1, TXLNA, CCNA2, ABCF3, MLEC, C5, BLMH, BLVRA, CIRBP, RFC2, HSD17B10, ARMCX6,
AMDHD2, LYPLA1, PLOD3, HDAC2, PSME1, BCL7B, NIPSNAP1, ST6GALNAC2, STAMBP, ERP29, ACOT9, CLTC, STMN1, AKR7A3, JADE1, ANXA7, ADO, YTHDF2, C2CD5, CD58, CHMP6, PKIG, TRAPPC3, ASF1B, MYDGF,
PPP1CA, TMCO1, MED24, KIF14, TOP2A, SOAT2, RPP38, PSMB8, GLOD4, ATP5IF1, TESC, DMAC2L, PROS1, DCTD, G3BP1, SEC61A1, TFB1M, ELOVL6, PYCR1, NNT, PSMD3, SYNGR2, VKORC1, FBXO7, PGM1,
BIRC5, IFRD2, CD151, IARS2, GALE, TCERG1, BST2, GALK1, LRPAP1, PCNA, BUD23, FIS1, PPA2, ECHS1, COLGALT1, MGST2, RNASE7, PSMD9, SLC25A46, NUP133, NUP85, POLE2, TGFBR2, AKR1A1, ARL6IP4,
LSM4, P4HB, SKIC8, CCT7, AFG3L2, DCXR, DHRS7, EIF3I, ABCE1, PAFAH1B3, DAG1, USP1, MVP, MRPL19, UQCR10, SUV39H1, POLR2G, PARP1, NPDC1, DCK, RPS6, POMGNT1, TMEM50A, HDAC1, TUFM,
ZNF274, NELFB, G6PC3, ZNF428, ACAA1, ASPSCR1, CTPS1, SACM1L, TMEM147, FGL1, LYRM1, RPS8, BNIP3, ATP6V0C, SMARCD2, LOC124907782, CST3, MUL1, PIP4K2B, TSPAN4, IGFBP1, NUP43, TSPAN6, SDHB, AGA,
CHMP4B, ABHD14A, NME2, TM9SF2, SEH1L, EXOSC9, MRPL23, VAT1, CEP43, MEAF6, PSME2, PECR, MRPS7, NIT2, HMGA2, IMPDH2, CASC3, UROS, SELENOF, ITFG1, SRSF9, PSMB1, TWF2, SRP54, CD44,
SNX17, RBBP4, ANAPC5, NDUFC1, CRYZ, S100A9, ATP1A4, ZNF593, CHERP, ARL6IP1, PMF1-BGLAP, JPT1, ATP5MC1, TZMP1, DUS1L, PEX10, RETSAT, SPCS1, INPP1, DDX3Y, TMED10, GET1, DCTN3, POLR2I, OXSM,
PARN, PCYT2, PIGQ, ATAD3A, TARBP2, PMPCA, NME4, CDCA3, EMC6, ALDH9A1, SNRNP25, YRDC, TTC38, UGDH, PYGB, PRKAG1, GET3, POLD4, EIF2B3, MRPL58, PCGF2, XPO6, ECD, CHEK2, YME1L1,
WDR6, WDR43, GABPB1, WDR83OS, RSAD1, FPGS, TIMM13, CENPX, SREK1, CTSC, HEATR3, SPATA20, ETV4, SACS, DPM3, ATP6V0E2, SIGMAR1, LAIR2, RPS19, EIF3B, TMEM134, GTF2H5, FAM216A, ZMPSTE24, ABCB6,
OXLD1, ARL6IP5, LASP1, FKBP14, FAAP100, MNAT1, PXMP2, COQ3, PPP1R8, RAB4A, SLIRP, TECR, GNPDA1, INTS13, PIGK, POP5, RBBP8, CEP85, TSNAX, USP33, TNIP1, PPP2R2A, CORO1C, CDC27, DDOST,
PGLS, SLC16A3, RPL36, PCM1, TBC1D3G, TRAM2, PLOD1, EZH2, RPL36AL, SNRPF, CDK2AP2, NEDD8, NDUFA3, MZT2B, CHSY1, CENPN, MAP3K4, CSTF3, CNPY2, NME1, LSM6, ENTREP3, MFSD1, TRPC4AP, OGFOD3,
PPIH, MBIP, TRIAP1, TMED1, ATOX1, TMX1, BCL7C, CMC2, CRLF1, PGGHG, FNDC4, TNFRSF10B, VPS4A, GPN3, APTX, RUVBL1, RNPS1, PYGL, STOML2, TSPAN3, ATMIN, UBE2C, SRPRB, TM7SF3, PIGF,
CYB561D2, DNM1L, LRRC20, AXIN1, SEC23A, NCAPH, GTF3C1, MAN1B1, ILK, CHPT1, XPO1, PTOV1, FLVCR2, RPS29, EPS8, BLCAP, APPL1, PRMT1, KIF1B, GRB2, HPRT1, NT5DC2, RPS6KB2, PPP1R14B, NUCKS1,
PSMD10, B3GAT3, ITPA, LRIG1, SYNGR3, GMDS, HAMP, ERBB3, MAGT1, LAGE3, EAPP, COPS7A, SNF8, MACROD1, CARM1, SAA4, IGFLR1, KDM3A, RNF220, LY86, PDF, RPS2, METTL1, TBP, PM20D1,
COX17, EIF4EBP1, MAN2B1, APRT, IBTK, ATP6V0B, CHIC2, DTYMK, PPP4R1, LAMC1, GK, PAGR1, KDELR2, FBXO5, DIABLO, LDHD, ELF2, SREBF1, DKK1, PGAM4, METTL9, CAPNS1, USP48, EIF1AY, ARGLU1,
HSD17B11, KIF2C, KEAP1, DECR1, LOC112694756, SSNA1, FIBP, PHB1, EIF4G3, RELN, NOAZFP, PRDX4, DDX10, CDC45, DNAJA3, USP22, ENO2, DHFR, PLEKHJ1, SLC39A6, MINDY1, BFAR, RAP1GAP, SF3B5, BLOC1S1,
RETREG3, TLE1, DEXI, PAQR6, QDPR, VEZF1, HMGXB4, TEX264, ATF6, APOM, RCC1L, HMGCL, LPGAT1, GPS1, MRPS35, POLR3K, ODAM, SULT1A2, PEF1, TM2D1, NPLOC4, PARP4, ATP6AP1, COASY, TCN1,
BOLA2B, LGALS3BP, SEC23IP, PHGDH, POLR2B, ANXA5, P3H4, GFUS, VPS35, RPN1, DHCR24, REV3L, RPS15A, DCTPP1, RPL13A, NSF, TGFBR3, GCFC2, CDKN3, FKBP3, COPZ1, PSMA3, ENTPD6, YJU2B, OTUD3,
COL9A3, PCBP4, GADD45GIP1, HOOK2, USP14, BAZ1A, SHCBP1, BCKDK, RPLP0, RBM6, MRPL17, ETNK1, EML4, DEPDC1, RPS9, COMMD3, PIP4K2A, FCER2, FKBP10, ZNF672, TRMT11, SLC37A4, MTG1, DAZAP1, UTP18,
KDM1A, RPS12, SEC13, ADSL, ITIH2, TOMM34, PNPO, NPR2, UTP20, TCTN2, HEXB, EMC9, RMDN1, AURKA, HMMR, NUDCD3, RPLP1, MRPL34, POLR3E, POMT2, AHSG, EDF1, CDC42, PIGT, GAMT,
MGST3, CPVL, MBNL3, ZNF226, NPEPPS, NHP2, GCDH, ARFGAP3, ZDHHC24, ATRAID, EXOSC10, ACSL1, CTR9, ANAPC10, NIP7, DLGAP5, SMYD5, LRBA, PRPF19, TMEM135, TMEM59, DYNLRB1, SRSF10, RAN, PCMT1,
CUEDC2, KDM5D, GCSH, SDR39U1, PRSS2, IFT52, RCC1, NSMF, DCPS, FRG1, ZDHHC6, PAM16, FADD, UBP1, COQ2, GPX2, CNOT7, CLCN3, LTBR, RPS16, POLR1A, GCLM, RPS18, PTDSS1, PDCD6IP,
CCT4, PPM1F, COX15, MAP2K3, CDC123, PIPOX, MRPS30, SLC5A6, IFT81, NOP14, RPS23, RRP1B, GPATCH3, SLC27A5, ACY1, SLC35A5, CITED1, LGALS1, TUBA3E, UBAP1, AK2, NPM3, UBE2M, MAPK1IP1L, SUN2,
APOA1, INTS3, IGFBP4, RTCB, EIF2B5, AP5S1, TRIM28, OSBPL9, DNAJC8, CAPZB, SLC4A1, RPL32, ACOT8, GBE1, TMEM258, BPNT1, APOH, RPS27, TUBG1, NT5C, AGMAT, POLR2L, BECN1, CCL18, DDTL,
ERBB2, CSNK1G2, SLC27A2, MYCBP, NUP62, IFITM2, MRPL46, S100PBP, VCP, SNAPC1, SNRPB, SDHC, PES1, GYS1, NME3, SUZ12, MRPS15, FLOT2, TMEM11, LACTB2, NETO2, RPL41, SCAF8, GCAT, CENPA,
CCP110, BABAM1, URM1, SLC35H1, PHC2, CERS1, ATP1B1, DDX52, HNRNPDL, FOXO4, SERBP1, MZT2A, NCOA4, HSD17B7, CDK5RAP1, LONP2, LDHC, NUDC, GLRX, PSMB3, RPN2, SLC41A3, ERI2, PPY, ENDOG,
POLR2F, MVK, MARCKSL1, ZZZ3, ATP13A2, TMEM106C, NDC1, ACTN1, SCRIB, XYLT2, R3HCC1, VOPP1, NUBP2, RPL23A, WDR11, NKIRAS2, AAR2, CDKN1B, PRR7, SLC7A11, PHB2, POLR2H, SNRPC, RNF40, APMAP,
TOMM6, NUP54, TMEM222, TKFC, GGCX, RPL14, TSEN2, RPL39, MTCH2, DCBLD2, AGBL5, GGH, KIF18B, GLB1, PSMD8, ZBTB25, CNOT9, EPB41L2, LARS1, VTA1, MKNK1, RDH11, APOC1, ERAL1, LOC124908558,
ANKRD40, NEMF, COA3, NDUFB6, RAD51C, TMUB2, F13A1, EIF4G1, ORC6, PPIP5K2, KAZALD1, MAGEF1, ENTR1, LRRC40, NPC2, PDLIM2, ASXL1, RNF187, TIPIN, PRMT3, SARS2, ASCC1, TSPAN14, ORMDL2, KRR1,
WDR1, KIAA0319L, NDE1, RPS13, TRAPPC2L, SEC24C, COMMD3-BMI1, BUB3, SUPT16H, CWF19L1, RBM14-RBM4, UQCRC1, P4HA1, GTPBP6, ELOVL1, RPS6KA1, SIRT2, SPTSSA, RHOT2, CA9, XPNPEP1, SERPINA7, IPO4, RPS3A, UGT2B28,
LYZ, MED28, EIPR1, UQCRQ, DUSP13A, RSRC1, MAGED1, EHBP1, TIA1, MTHFD1, PPP4C, COMMD1, HNRNPR, ARL2, CTSA, GSTM2, TMEM123, MLST8, SETD1A, MAD2L1, PRPF39, SRMS, USP8, GPC3, BATF,
KANSL1, SUMO4, MYLK, SKIC3, UNKL, GEMIN2, CPNE3, CBX3, PAICS, MX2, DCAF11, HMBS, HPD, PTGDS, CNIH1, ALDH18A1, CLPX, LYRM4, PSMB6, MICU2, TOP2B, DDB1, HNRNPA2B1, SLC25A36, CTSH,
PISD, GMPPA, TRIOBP, RBM28, NEDD9, FLNB, RPS10, MVD, COIL, ACYP1, ZNF556, RPS21, BCAS3, UBE2S, CCT3, EMC1, RPS27L, MYBPC1, ALG3, ORAI3, PYROXD1, PIMREG, SLC7A1, CYB5A, SZRD1,
FUCA1, CYTH1, SCGB1D1, MRPL30, CDH2, ETV5, NOC3L, PLIN3, COMMD8, AKAP12, MOGAT1, RER1, CLEC16A, ENO1, APOBEC3C, NIPSNAP2, PIK3R4, ALG8, IFT25, ABHD10, NDUFA1, FECH, ABTB2, DECR2, INTS12,
PHKB, CDK19, FGA, MST1R, RPS6KA3, GANAB, TFPI, ANKRD17, PDCD2, BATF3, HIVEP3, WDR18, MSL1, PPIA, PRKCSH, ERO1A, FGB, PFDN1, ACTR10, MMP7, PTP4A2, TSPAN31, YIF1A, EIF4B, CKLF-CMTM1,
PRDX2, GLT8D1, SLC39A1, PDSS1, TBC1D5, PRPF8, DVL1, STK11, DEAF1, GTPBP3, DCLRE1A, IQGAP2, TMED3, CCNB2, RPS15, MRPS2, MCFD2, MRFAP1L1, UBE2NL, SEMA3B, MKRN2, MAGED2, TMEM260, CBFB, CSF2,
IRAK1, RPL29, MSMO1, UBA6, CHTOP, USP24, NUP210, POLDIP2, TRAF1, GGNBP2, IGF2R, TENT5A, SNRPA1, WDR82, RRAGC, PRB2, SLC25A37, OLA1, SERPINC1, UGCG, RPP30, ZBTB20, CSE1L, CEP170, EI24,
LTF, ZNF443, SLC25A10, ERCC1, RPL11, NFKBIA, RPL7A, PFKP, SLC2A9, DBR1, NAP1L4, PRDX1, ACSS3, CPOX, KPTN, HMGCS1, LMNB1, ACACA, S100A3, PRNP, BCLAF1, RABAC1, CHCHD3, TOMM22, FOXK2
